Organism: Homo sapiens
Source: Enrichr library L1000 Kinase and GPCR Perturbations
Set type: genes differentially expressed after knockdown, knockout, mutation or overexpression of the named gene
Resource: https://clue.io/

Up-regulated or higher (300):
COQ8B, CRACDL, MAPKAPK5-AS1, TP53AIP1, STAT2, GLRA1, IBA57, ZNF747, KLF17P1, ZFHX2, SNRNP200, GRB10, SEC24D, GRHL2, SKIC8, MAMLD1, BRAP, NARF, SCUBE3, MROH9, MORN1, EPHB2, DNAAF1, KIAA0509, GLP1R,
OR7E19P, HUNK, CADM4, RCE1, RNLS, KCNA4, TAAR5, LOC100287590, AZIN1, DBT, RPS23, ASMT, TEX13B, RPL39L, H2BC15, SIGLEC8, GIGYF2, ADRB2, MGAT3, TXNL4B, CREBBP, IKZF1, PCDH11Y, GAB1, MAPK8IP3,
TESPA1, SEMA3D, MBL1P, APC2, NSUN7, UBA52, LLGL1, TMSB4Y, PDX1, HSD17B14, BMP1, EXTL1, SP3P, SIRT5, CHRNE, ASIC2, FTSJ1, HDAC6, UBXN7, TSC22D3, ZNF197, GBX1, LOC57399, IQCK, MED14,
IFT38, DCAF13, LOC729164, TTTY2, APOC4, CNGB1, L3MBTL1, HNF4A, INTS11, LINC03124, ACOT8, SIX6, ABO, CFAP410, POFUT2, OCM2, SLC18A3, DMP1, PTPN12, CYSLTR2, DOCK9, FCAR, LRCH3, FLJ11292, SPP1,
SERINC3, CBLB, GPR45, HOXD9, KIF25-AS1, VPS41, RIPPLY3, GFRA2, MCOLN1, MYL10, SUPT4H1, SLC12A4, DNAJB12, SLC8A2, CIRSR, MVK, NEU2, IGHA1, IGLV6-57, ST6GALNAC2, CPLANE2, DNM1, H4C7, SEMA6B, OR10H1,
FOXO4, TRBC2, APOBEC3F, ARL4D, HOXA6, TNXB, HES2, RPS27, NECAP1, RPS15, SYT5, SMNDC1, CCHCR1, TPMT, RPL19, RAI1, EIF4A2, TBC1D17, FKBP9, LMTK1, CSNK1G1, ACSL6, RAP1GAP, OR3A2, PSD,
ADAMTS13, RPLP1, LRRN2, TCTN1, RALGAPA1, TUBG2, B3GALT1, MYLK, ELP6, RPL10, CCDC85B, TBC1D8B, SOX4, H2AC4, RPLP2, EIF3F, LDAF1, S100A5, TMUB2, MAST2, ARF1, SREBF2, MOCS3, PREX2, DAPK2,
HRK, DCAKD, EDA2R, TBX6, RIOK3, TP53BP1, IL23A, RPS20, FCGR1BP, OCLM, HGC6.3, AKIRIN2-AS1, ERBB3, FGF22, CACNA1B, SDK2, CRYBA4, HCRTR1, FXYD7, RPS13, DGCR6L, PCDHA10, FOXL1, DDX43, C13ORF41,
FLT4, SCAMP3, PDZD7, ELOB, SACK1E, RSU1, TCL6, TFDP3, RPN1, TUBB7P, NEURL1, DDX25, HSF2BP, KCNH4, TPT1, H2BC11, HTR7, TTLL7, ZNF3, FOXD2, GDF9, CCDC71, PRDM8, PPFIA3, RPS2P45,
H3C1, CST8, NFKBIL1, BMP8A, NBR2, HNF1A, H2AC13, CLCN1, HOXA3, ART3, PLLP, CDK13, ALOXE3, ANGPT1, MYL6, HHAT, SPAG8, PCYT1B, CLN8, RAPGEF2, POLH, ROS1, NOVA2, CDX4, SMIM2,
ERN2, S1PR2, WNT8B, PDE6A, PRDM9, C1QL1, PBXIP1, SARDH, LAX1, BFSP2, FETUB, STK38, ART1, ARSD, FICD, COPA, TRPC5, TMEM238L, CDKAL1, ZNF391, BTN2A2, KLHL35, RPL13, SLC16A8, NR4A1,
SEC14L5, TNKS, LOC100130741, SERPINA3, CCT8L2, MMP26, TP53TG5, CRYBA1, FGF8, DSC3, TAF1, LOC100294145, H2AC14, H1-1, RELB, VAV3, KRT19P2, POU3F4, RBBP9, CARD14, CACNG5, DLX6, BICDL1, MYH14, SLC6A5

Down-regulated or lower (300):
HOXB8, DENND4B, EZH2, DPF1, NRL, JAK3, HSP90AA1, STEEP1, COG2, ACTB, OPRM1, ANP32CP, CEP170B, CENPA, MIEF1, GRM1, CAMSAP1, CHRM2, SPATA1, UBOX5, RANGAP1, TRAPPC3, CCDC177, RBM19, CTRL,
CPSF1, JPH2, ZNF282, DISC1, FOXN3-AS2, MRPS2, PDAP1, AKT1, ZNF287, VAV2, PLK4, BRF1, HROB, CNDP2, CDC25C, HTR1D, TMEM109, BIRC5, FOXJ2, CIZ1, ZCCHC4, TRAIP, FAM204A, NCAPH, NOL12,
MAGEB4, RNF126, FANCA, GRK4, ZP2, PARP2, CDK1, MSH6, CDC6, GEMIN4, GTSE1, UBTF, KRT84, ARMC7, ALAD, TROAP, CDH18, TOMM70, ABCF2, PHF2, TIMELESS, NTN1, VAPB, MYCNOS, MTMR2,
APC, BRD1, RPL23A, METTL13, FOXE3, RPL7A, SLC22A14, ANKRD26, LPAR2, CIRBP, NRF1, TOP3A, ADRA1A, LGALS8, TRMT44, GABRQ, MBD2, DHX30, CDC25B, PPP6R2, CYB561, TRAP1, HMGB3P1, SRBD1, UBE2N,
CDC45, EIF4H, CHML, CRYGA, POLA2, ZNF839, MCM5, SBF1, TLR6, DNMT3L, PKMYT1, BAG5, GPR12, FKBP4, ENTR1, UCHL5, CHAF1A, TIMM9, MKI67, ITGB5, GGA3, E2F1, PRDM16, RPL21, EDRF1,
EXOG, KLF12, CDCA8, PDE7B, TNFSF12, SCLY, PTPN1, CENPF, CASKIN2, SNTB2, VWA7, SPATA6L, PSG11, MCM7, CLOCK, CYP2U1, BCL7B, CLBA1, SSX2IP, RECQL4, ANGEL2, REPIN1, XRCC3, TUG1, KIF11,
MED31, PCDHGA11, FBXL6, RPL32, LRRC14, DGCR8, FBXO4, C1orf159, PES1, SUMO4, CLPP, SPTLC3, ZNF407, RDH8, IRF3, LIN7A, NELL1, MRM2, UBE2L3, ZNF480, NSD2, GINS3, CAPN15, GNG13, TAS2R14,
AURKA, TOPBP1, OGFOD2, RABL6, ANP32A, CAPN11, SUMO2, MAGEB3, SOX14, OSGIN2, MCM3, DNAJC11, TPI1, TEDC2, TOP3B, GAD2, PCDHB1, GYPE, MGAT1, OR5I1, ZZEF1, SET, CINP, RGS7, SLC5A6,
STUB1, HS3ST3B1, H2AX, SCAPER, IFNA6, GTF2A2, DCAF15, SURF2, LGALS4, HSPA8, KIF2C, PACS1, TUBA1C, MCM10, TACR3, TAOK3, TRPC3, CDC20, MTOR, PAPPA2, AQR, TIMM44, KLHL22, PISD, INF2,
EPHA5, PPIA, MPIG6B, PCNA, PRDM5, POLE, HERC3, SUV39H1, PAXIP1, PPP2R5A, STAB2, DTL, VPS45, EPM2A, AMELY, SHBG, ADAM5, NFX1, YY2, NFATC3, CDON, CSRP1, SLC4A5, NCAPH2, EDEM1,
DDX10, SPX, BTG4, CNKSR2, PPAT, CRHR2, IFNA10, RPL37, LCOR, SENP3, PEX1, ASB9, NUP133, RPS18, SCCPDH, RMND5B, EEF1A1, DIAPH2-AS1, MTG1, SIVA1, NOC2L, TRIP11, DEPDC1, MCMBP, RPL41,
GABRA6, PGAM1, PACS2, MRE11, MINAR1, CSTF1, ITPK1, COL19A1, NUP85, PYGO1, SLITRK2, PDE10A, MTAP, KCNB2, DHX38, WDR4, BUB1, ZNF157, RANBP1, KIF20B, SMG6, RAD51, HMGB1, GAS8-AS1, ZFYVE21

Gene set: AKT1 knockdown 96h HT29
